Organism: Homo sapiens
Source: Enrichr library Aging Perturbations from GEO
Set type: genes differentially expressed between older and younger samples
Resource: http://www.ncbi.nlm.nih.gov/geo/

Up-regulated or higher (232):
ACAD11, ACKR3, ADAP2, ADGRG1, ADGRG5, ADRB2, AHI1, AHNAK, ALOX5AP, ANKMY2, ANTKMT, API5, APMAP, APOBEC3A, APOBEC3G, APOBEC3H, APOM, ATP6V1A, BACC1, BEX5, BSG, BTN3A3, CARD17P, CBR3, CCDC112,
CCL5, CD27, CD37, CD3E, CD48, CD52, CD74, CD8A, CD99, CEBPA, CEBPD, CETN2, CHCHD3, CHCHD7, CIRSR, CLIC3, CMPK1, CORO1C, CRYZ, CST7, CTSO, CX3CR1, CXCR3, CXCR6, CYB5A,
CYP1B1, DEFA1, DEFA1B, DEFA3, DPP4, DRC9, DSTYK, EAPP, EEF1G, EEIG2, EIF1AY, EIF3G, EMP3, ENY2, EOMES, ERH, FAM53B, FAM76A, FBRSL1, FCER1G, FGFBP2, FTO, FUCA1, FUNDC1, GALM,
GCHFR, GGA2, GHDC, GNLY, GON7, GSDME, GSTK1, GTSF1, GZMA, GZMB, GZMH, GZMM, HIGD2A, HLA-DPB1, HLA-DRB1, HLA-DRB3, HLA-DRB5, HLA-F, HLA-G, HLA-H, HNRNPA1P33, HNRNPA3P1, HNRNPLL, IER3IP1, IFITM3,
IFNG, IL18RAP, INTS8, ITGAE, ITGAM, ITGB7, JAKMIP2, KCTD13, KIAA0513, KIAA0753, KIF11, KLRB1, KRT72, KRT73, LAMTOR2, LAMTOR4, LDHA, LGALS1, LINC00339, LINC01235, LMO2, LOC93622, LRRC28, LRRC57, LSG1,
LSM6, LYZ, MANBA, ME1, MFF, MIMS2, MINPP1, MT1E, MTSS1, MYL12A, MYO1F, NAA60, NDRG3, NDUFB11, NDUFS5, NFS1, NKG7, NME4, NOD2, NTPCR, NUDT2, PAFAH2, PEBP1, PFDN5, PLAAT4,
PLBD1, PLPP6, PMS1, PNMA8A, POGLUT3, POLR3GL, PPFIBP2, PRDX5, PRF1, PROK2, PRSS23, PTMA, PTPRCAP, RABEPK, RBIS, RBX1, RPL13AP3, RPL14, RPL19, RPL23, RPL23A, RPL26, RPL27, RPL4, RPL7,
RPLP1, RPS12, RPS20, RPS26P11, RPS4Y1, RPS4Y2, RTRAF, S100A10, S100A12, S100A8, S100A9, S1PR5, SAMD3, SAP30, SETBP1, SH3YL1, SLC22A5, SLC35F2, SNHG5, SPIDR, SPINT2, SPRED1, SSBP1, ST3GAL5, STX8,
TAB2, TARP, TBC1D2B, TCEAL2, TMEM14B, TMEM14C, TMEM25, TMEM43, TMSB10, TPMT, TRIR, TRMT112, TSHZ2, TSPOAP1, TTC38, TXNDC17, TYROBP, UGDH, UQCRBP1, UQCRHL, USP9Y, VAMP5, VCAN, VRK1, WIPI1,
YBX3, ZNF22-AS1, ZNF23, ZNF428, ZNF555, ZNF558, ZNF683

Down-regulated or lower (368):
AAK1, AARS2, ACOD1, ACTN4, ACTRT1, ADCY2, ADM, ADM2, ADRA1D, AGFG1, AIM2, AIRIM, AKAP9, ANKRD36B, ANKRD37, ANXA5, APOC3, AQP9, ARAP2, ARHGAP15, ARHGEF40, ARID4B, ARID5A, ARL17A, ASH1L,
ASNSD1, AVPI1, B3GNT2, BAG3, BAGE5, BCLAF1, BIRC3, C17orf67, C6, CACNB3, CAMK1G, CAND2, CBARP, CBS, CBX3, CCDC137, CCDC140, CCDC174, CCL20, CCL23, CCL3, CCL3L1, CCL3L3, CCL8, CCR4,
CCZ1B, CD69, CD80, CDKN2AIP, CEACAM22P, CERT1, CFL2, CGAS, CHORDC1, CIAO3, CLCA4, CLDN4, CLEC12A, CLECL1, CLIC5, CMTM8, CNST, CNTNAP1, COL1A1, COL20A1, CPSF1, CRACR2B, CREBBP, CRNN, CSRNP1,
CTNNA1, CTNNAL1, CTSB, CWC25, CXCL1, CXCL2, CXCL8, CXorf38, CYSLTR1, CYTIP, DAGLB, DDIT4, DDX17, DDX23, DNAJA1, DNAJB1, DPF2, DPYSL4, DUSP2, DUSP3, DUSP8, EIF2AK4, EIF5B, ELL, ELMOD3,
EPSTI1, EPYC, ERGIC2, EZH1, FAM43A, FAM53C, FANCE, FBXL20, FBXW7, FERMT2, FGFBP3, FGL2, FHL3, FIBCD1, FKBP4, FMO2, FOSB, GBA1LP, GCC2, GJB2, GK, GLIPR1L2, GMCL1, GNL1, GNL3L,
GOLGA8A, GORAB, GPAT3, GPC5, GPHRB, GPR119, GPRIN3, GRAMD1A, GRB2, GSK3B, GVINP1, HEATR1, HELB, HELZ2, HES4, HNRNPR, HOXA6, HSD17B12, HSPA1A, HSPA1B, HSPA6, HSPB1, HSPH1, ICOS, IDO2,
IGF2BP1, IGFL3, IKZF1, IKZF3, IKZF5, IL17C, IL1A, IL1B, IL2RA, IL6, IL6ST, INSIG1, ITPRIPL2, JAK1, JOSD1, JUNB, KIF5B, KLF10, KRT17, KRT23, KRT9, KY, LDLR, LEMD2, LENG1,
LMAN1, LMNA, LOC101928714, LRIG2, LRP2BP, LRRC31, LRRC32, LRRC46, LRRN3, LUZP1, M6PR, MAP3K8, MAS1, MBOAT7, MED21, MEF2A, MEF2D, MFGE8, MFSD12, MIDN, MIMS1, MLH3, MMP14, MORC3, MRTO4,
MTHFD2, MTPAP, MUSK, NAF1, NALF2, NBPF9, NDUFS1, NEU4, NFAT5, NNMT, NOLC1, NR2C2, NR4A2, NRIP3, NSG2, NUDT17, NUP58, NXPE3, NXT1, OR1L8, OR52D1, OSBPL8, PASK, PAX9, PCED1B,
PDE4D, PER1, PEX6, PHACTR2, PHC3, PHLDA1, PHLDB1, PLAC8, PLCH2, PLXND1, PPOX, PPP1R14A, PPRC1, PRAMEF5, PRELID3B, PRR15L, PRR16, PSORS1C1, PTPRC, RAB40C, RABEP1, RBAK, RBM12B, REXO1, RGMA,
RGPD2, RGS1, RILP, RIMS4, RIPOR3, RND2, RNF125, RNF19A, RORA, RP1L1, RPPH1, RRAGD, RYBP, S100A1, S100A2, SBDSP1, SC5D, SCAMP1, SCARNA9, SELPLG, SERTAD1, SESTD1, SH3GL1, SH3KBP1, SIPA1L3,
SLC16A2, SLC16A3, SLC1A5, SLC25A36, SLC2A6, SLC43A2, SLC46A2, SLC7A5, SLFN5, SNHG11, SNHG15, SNORA64, SNORD13, SNORD46, SNRPD3, SNX25, SOCS1, SOCS3, SOX8, SP100, SPATA13, SPIN1, SPRYD3, SPTBN1, SPTY2D1,
SRFBP1, SSH1, STK17A, SUV39H2, SYTL5, TAMALIN, TAOK1, TASOR, TBC1D23, TENT4B, TFE3, TGFB3, TGFBRAP1, THBS1, THOC2, TIAM1, TIMM10, TIMM10B, TIPE1, TMEM150A, TNFRSF10A, TNFRSF10C, TNFRSF9, TOE1, TPCN2,
TPSG1, TRIB1, TRIM11, TRIM49, TRIO, TSPAN18, TTC7B, TUBB3, TUT7, TWIST1, UBN2, UBXN2A, UGCG, UGGT1, UHMK1, USH1G, USP10, USP36, UTP23, VAX2, VPS13C, VPS37D, VRK3, VSX2, VWA7,
WASHC2A, WHAMM, ZBTB10, ZC2HC1A, ZC3H3, ZHX2, ZNF135, ZNF165, ZNF264, ZNF317, ZNF326, ZNF497, ZNF512B, ZNF699, ZNF772, ZNF804A, ZNF821, ZRANB1

Set: Human CD4+lyphocytes 52 years vs 72 years GSE62373 aging:167
Study: GSE62373
